# GSE119978,GSE180930 3 V 5 CISPLATIN HUMAN

Organism: Homo sapiens
Source: Enrichr library RummaGEO DrugPerturbations 2025
Set type: genes differentially expressed after treatment with a drug or compound
Resource: https://rummageo.com/

Up-regulated or higher (1129):
MTHFD2L, ZNF197, TMEM42, NPBWR1, GUK1, TMCC3, CCDC171, ADAM28, RPL36, TP53RK, LAPTM5, NTMT1, ZNF625, MOXD1, HEBP2, MRPL58, DYNLL1, SSBP2, RPL34, NAA38, NCBP2AS2, RPS7, MED10, ABHD5, BIK,
H2AC25, MED31, IRF9, JPH1, PIERCE2, ADRB2, MXD3, UQCR10, C19orf53, UBE2A, SNU13, VCF2, VAMP8, ROMO1, MRPL36, NOP10, SELENOP, NDUFB7, LSM3, HRNR, SURF1, IFT25, NME2, EIF3H, LRRC75A,
ING3, BMP2, BSPRY, SRP14, SIVA1, PDCD10, DENND2D, NRM, TMEM106C, EPS8L1, COA4, MRPL41, S100A9, GTF3A, UCHL3, SPAG4, COX8A, EIF1, GCNT1, INIP, RPS16, ZNF706, CLIC1, ZNF511, ATP5F1E,
ARPC3, ABITRAM, FBP1, GJB3, PRMT6, CENPM, MED21, RPS25, ELOC, RPL15, VPS72, ZNF486, ZNF584, ISCA1, TIMCC, MICOS13, RAB25, ATOSB, GPSM3, DYNLT3, DCTD, PHLDA1, RNF223, BNIP3, NECTIN4,
TLR4, HIKESHI, RPS14, GPN1, FAM133A, HTR2C, SEM1, PTGES, UQCC5, IDO1, SPCS1, PLEKHF2, RPS3A, PMAIP1, NPM2, PARP10, NKX2-1, HINFP, CORO1A, PPP1R14C, CLDN10, IFITM3, RBX1, RPS13, ERP27,
PTRHD1, RNF212, NDUFC1, PFDN2, AP2S1, C19orf33, CCDC69, RPS11, SNRPE, CDKN2B, CHURC1, FMC1-LUC7L2, MCUB, SLC6A14, CISD2, TMEM126B, CDH15, H2AZ2, RABIF, RPL10A, SYCE2, TBCA, STYX, EVI2A, MED8,
SNRNP27, ENKD1, PHLDA2, ZNF738, RILPL2, NDUFA7, PSMB4, GNG5, LYPLA2, PCYT2, SNX21, CDCA4, RNASEH2A, COPZ1, PCDHB15, MDK, TATDN1, OR51B5, FAM3C, SMIM22, RPS28, DUT, MT1E, UBE2V2, FOXR2,
NAPRT, MAGEA2B, CENATAC, GPR87, MCTP2, S100A11, NES, FGF13, B2M, KDF1, HS6ST2, MRPL14, HMGN2, LAD1, ZBED11, PPCDC, FUT9, CSNK2B, MEAF6, MXD1, TOMM5, NUDT2, SYNE4, PFDN6, RPL37A,
DCXR, LIMK2, DUSP10, RPS24, NT5C3B, ELOB, RPS10-NUDT3, MYL6, UQCRH, ZNF334, MB, BANF1, CDC50B, RPS26, TIPRL, LTAP1, NFATC4, NDUFS8, CCDC85B, AMZ2, C22orf39, PRPF38A, FGFR1OP2, CDHR4, POMGNT1,
COA3, SATB1, KRABD1, MRPL20, RPS12, URM1, JTB, GTF2A2, PCGF3, SLITRK6, RPL9, B4GALT3, DNAH11, ASB1, NDUFA3, ZFAND1, GINS2, NKX1-2, HYPK, SAV1, NACA, GAGE12F, TRIM61, SPCS3, RPL14,
SMUG1, NCAPG, ZDHHC4, CCDC33, RPL17-C18orf32, SNAI2, SHISA5, SDC2, LYPD5, EMP1, XTBD1, CADPS, MRPS18A, SP140L, OAZ1, NDUFA6, FSCN1, FBXL13, GID8, TNNT1, PDZD11, GRAMD1C, ATP5ME, RPS23, CRIP2,
ZNF347, EDNRA, DUSP12, MBNL3, ELOA, RPL22, B3GALNT1, C12orf57, SSR4, CASP4, RGS12, TMEM258, SYCE1, IFRD1, LAMTOR1, GCSH, CAVIN3, PSMB7, MROH6, POLR2K, GLRB, HS3ST1, EPN3, RPS19BP1, UQCC2,
IFITM10, LPCAT2, DHRS2, ATG12, RWDD4, SLC51A, RRAD, TRIQK, FLOT1, PPP1R14B, MTLN, ZFP90, COX6B1, CWC15, BLOC1S4, NXF2, GPC4, KRTCAP3, RPL18, HINT1, PDE6D, RPL31, SELENOF, SYCP2, PTMA,
RHOC, TSEN15, RPS21, CAPN8, CFAP68, RPSA2, DBNDD2, RPL18A, SNRPN, EVA1A, SRD5A3, ANTXR2, SYNPO2L, SUB1, OR2I1, UBE2D2, SPANXA2, NDUFB11, ZNF253, TAGLN2, POLR3K, UBALD2, RANBP1, UBE2C, C11orf68,
SF3B5, ZNF761, UBXN11, PCDHGA12, VPS29, OTUB2, ISG20L2, ZNF593OS, LIPC, SCAF1, DPH7, ISG15, TRMT112, KCNMB4, CHURC1-FNTB, OST4, UBE2L6, RPL39L, WDR83OS, MMP1, SLC25A39, SS18L2, ZNF544, COX7B2, ERG28,
RFC2, YIF1B, UQCRQ, PET100, ZNF92, RHOD, YKT6, TSC22D1, CKS2, LGALS1, GBP4, ABLIM3, RPL29, NREP, IL7R, BUB3, COX16, GPANK1, CUTA, LSM2, CSKMT, CYP2C9, FTSJ1, MRPS33, RPL7A,
TMSB10, NDUFA1, SMIM10, C16orf89, HMGB2, ATRAID, WFDC2, DNLZ, SMIM10L1, TRAPPC4, C15orf40, PPIL1, CCNB1IP1, FOSL1, TOMM22, COX6A1, GRHL2, GPR158, STAP2, RINL, UBE2D3, LHX6, SLIRP, WDR45B, EEF1AKMT1,
MEA1, TPM3, GNAI2, TMA7, MX2, NDUFB4, PSMB3, C1orf52, SNRPD2, STOM, CARD19, FCRLB, COMMD5, STARD10, PIP5KL1, SLC2A4RG, FMO3, CST3, TSGA10, NDUFS5, POLE3, ZNF560, RPP21, IRF7, DAPP1,
ABHD17A, NPC2, HECA, CDKN3, PKIA, CIB1, MRPL21, SLFN12, RPS18, MYL6B, KRT78, UBA52, GADD45GIP1, ARLN, POP7, RNASEH2C, WNT9A, AP3S1, PHF5A, RPS17, PDGFC, ADIRF, NDUFA13, CENPU, NDUFAB1,
ZNF117, MED28, NUDT22, SNRPF, EMC4, PSMB9, SNRPG, LSM10, MT1X, CARHSP1, PRDX2, MRPS35, ESRP1, CMC2, EPB41L4B, TCF19, DMKN, CARD16, MZT2B, VAMP4, PSMB1, CSTB, CD163L1, BTF3L4, DCX,
CDA, RPL21, SREK1IP1, H3-3B, C1orf50, CHCHD2, ST6GALNAC5, HACD4, NBDY, TMEM218, RPL27, TOMM7, SMC1B, PDLIM4, TMC6, CLDN4, ENOPH1, EOLA1, TMPRSS4, TMEM54, UBE2E3, NXF2B, MTAP, ZNF10, RYBP,
H2AJ, ARG2, POLD2, PLA2G4D, AK2, COA1, IQCF1, MX1, C17orf58, ADRA1B, SRD5A1, TMED10, ARPC5L, C1orf56, BIRC2, SEC61G, PKIB, UQCC6, CDKN2A, TEX30, MAPK13, ENY2, MRPS15, TIMM8B, RHEB,
TMEM191C, PRDM8, OTUB1, SINHCAF, GLP2R, RWDD2B, TSPAN1, TIMM8A, RBM8A, ZNF649, FAM89B, RALA, EPHA1, MAGEA3, NDUFS6, GNA15, MMACHC, TACSTD2, WNT10A, SYCE1L, CHEK2, DGCR6L, RPL26, NDUFAF2, MT2A,
MYO19, BAD, PCDH18, MYL9, IQCJ-SCHIP1, NDUFB2, TINAGL1, SLFN5, LYRM4, RAB5IF, TXNDC17, PWWP3B, KRT10, C8orf33, DPM3, CLTB, FIBCD1, HLA-A, TCEA3, APOL6, SRMS, SAP18, NICOL1, CASP6, ZNF205,
ALDH1L1, NRAS, CNRIP1, ADAM15, ZNF85, SELENOW, ZNF790, TMA16, NGRN, ITGB6, RAPGEF3, MAEL, IFI16, CDK2AP1, RPL11, NDUFB9, SDR16C5, C11orf98, EEF1E1, POLR1H, ZNF556, GSDMD, NMI, ZC4H2, MICOS10,
ALDOC, ADGRF1, DYNLRB1, RPL12, HDAC9, AGBL5, COXFA4L3, SHOC1, RPS19, TUSC2, UBE2K, KLK6, TMEM167A, NELFE, OVOL2, GFER, ATAD3B, MTURN, TRIB2, MRPL13, RNF114, FUNDC1, SBDS, PDCD5, IRF1,
UQCC3, PEX19, CATSPER1, CITED2, POLR1D, GAGE1, FUT8, PAXX, TRIM55, SYK, RPA3, PARK7, UPP1, PCDH20, CSAG1, FAM110A, ZNF132, ELL2, AURKAIP1, CDK9, MEF2C, RPS15A, HNRNPC, C11orf52, LSM4,
RBM18, ABT1, UBE2F, PLAAT4, ATP5PD, DLX3, KRT19, ANKRD49, SERTAD1, COMMD6, TRAPPC2L, CENPX, OVOL1, NOTCH2NLR, ARHGAP9, APRT, GPN2, MRGBP, INTS6L, PAGE5, ACP6, ZNF3, GLRX5, CDK4, PEA15,
OR56A3, SNCG, SSR2, XAGE1A, TMEM216, RPS2, ENSA, LRATD1, MRPL53, MAL2, MRPS18C, ATOX1, COPS9, CNKSR1, SMARCA4, GSTP1, KIAA1191, MAB21L4, KDELR2, ARPC1B, TEAD3, NT5DC4, GON7, SLBP, MECP2,
SDC4, RPL36A, ETFRF1, IRF6, CLDN3, PFN2, SZRD1, RPL35A, CCDC157, LYSET, TREM1, TOX4, TMEM183A, TMEM125, EMB, COX14, RSPH9, DYNC2I2, AIG1, MMP12, RPL23, ZNF814, OTULINL, H2BC11, SERPINB5,
KLC3, NDUFAF8, DNAJC15, EEF1B2, NSMF, SEC61B, PSMG3, RPL41, GALNT3, BST2, POLR2J, ATP5MK, FBXO9, RNF39, MRPL52, RPL37, P3R3URF-PIK3R3, NDUFB1, COA8, KLF2, NEDD8, GTSF1, MYCBP, NT5E, SLAMF7,
NKAPD1, DCTPP1, DNTTIP1, TMPRSS11E, HMGA1, AUP1, BRK1, RPL26L1, UBE2J2, KATNBL1, TIMM10, ZSCAN18, SMIM20, RASGRP3, MZT2A, TAF1D, POLR2F, EPHX4, UBL5, SCOC, BRMS1L, LYPLA1, STAC, TNFRSF12A, HMGN1,
TMSB4X, HSBP1, BCL7C, TXN2, RPL30, GPX4, LSM6, DESI2, SH3BGRL3, SELENOK, JOSD2, COPRS, ARHGEF35, R3HDM4, FNBP1, ATF4, MED30, PTPMT1, NDUFA2, EYS, SLC25A5, LY6E, CDC26, EFNB2, CHPF,
TMEM74, RPLP0, STMN1, DNAJC19, PRRG4, RAB38, RASSF3, TXNIP, NDUFAF3, CCDC18, MRPL37, TMPRSS13, GLO1, LRG1, SNRPC, MSRB1, COXFA4, SYNGR3, SELENOH, ATP6V1G1, TRIR, S100A10, CNIH4, RAB17, CTHRC1,
COMT, NDUFC2, BOLA2-SMG1P6, HAX1, TRMT2A, DCPS, WDR54, RLN2, APOL3, SPINK5, CDC42EP3, DDX43, RNF138, SF3B6, RPL23A, MRPL33, DRAP1, ERVK3-1, TAF12, AIM2, TK1, ZIK1, ST14, MAP1LC3B, ATP6V1F,
RBIS, S100A2, LDHC, RPS29, H4C15, ANAPC10, TMEM9, PRR29, LSM7, ELAPOR2, CCNG2, MRPS21, ATP5MG, COPE, ZNF93, ZMYND19, RPS15, ZDHHC3, COX4I1, PPP1R11, RPS8, LAMTOR4, NMNAT3, ERICH2, SLC12A8,
TMEM25, ATL1, MT1F, TVP23C-CDRT4, EIF3I, MMP13, BBLN, FABP5, RNF4, CALM2, LY6K, PAEP, TIMM9, PFDN4, ICAM3, CIBAR1, PLAT, AIF1L, FAM174C, STING1, TMEM14B, GASK1A, A2ML1, EXOSC4, PRODH,
EMC8, MRPL11, SH3BP2, FKBP1A, TWSG1, DRC12, ANAPC11, RPLP1, RPSA, HIGD1A, CLDN7, DBI, NDUFV2, POMP, SLC39A4, SNRNP25, PARP8, RPL32, UFC1, SKA2, TTC36, VEGFA, WNT7A, CKLF, PSMG4,
PHPT1, CYP2E1, GPHRA, SZT2, SLC30A9, NTN1, OCIAD2, TRAPPC5, FBXW5, FCMR, RPL38, EYA1, AK1, TSTD1, TMEM134, CHCHD7, TPI1, SMN1, TNFRSF10C, EDIL3, PACRGL, RPL7, POLE4, THAP7, ACP5,
S100A6, IFI44L, SBF1, RPS27, SMIM7, PTK6, LGALS3BP, EIF4E2, S100A13, ITM2C, LGALS3, TRAPPC3, KLK10, SMDT1, PTTG1, NFKBIL1, CTXN1, COX7C, PEX2, CCL26, SP140, WDR24, LSM12, UBB, PRSS8,
CAB39, PSMA6, CKS1B, TMEM59, CRABP2, MXI1, COX7A2, RPS27A, CD274, FXYD3, TMSB4Y, GSDMC, BOLA2B, RPS9, ENPP5, ADAM8, SSNA1, PRRG2, ISCA2, SERF2, GPX1, CHCHD5, DEPP1, SLA2, MBOAT2,
DNAJC4, GABARAPL2, FMR1NB, DPY30, DLGAP3, BID, DDTL, POLR2H, HSCB, PROM2, RNF5, CKB, FAU, HMOX2, SPATS2L, ATP5MF, THEM6, ZNF701, MAGEA12, SYT10, LAMTOR5, ATP5MJ, RAMAC, CYP2J2, NDUFA11,
RPL19, MRPS6, CENPH, RARG, ARF4, TMEM265, TMEM156, ODF2L, CYSRT1, SUMO2, PCDH1, CCDC88B, DNAH2, SLAIN1, RSL24D1, RPLP2, ARPP19, ZNF528, UTP23, RNF181, RNF7, DEF8, HOPX, UFM1, MPP3,
SLC50A1, ARHGDIB, IFI27L2, RPS20, RPS5, COX6B2, EMP3, MYL12A, TPD52L2, MAPRE2, UQCRB, CTNNBIP1, ABO, IRX3, RPS3, RPL39, DPM2, HMGN3, SLC5A10, HPCA, ANKRD22, RPS10, HDAC5, FPR1, TIMM17B,
ZNF841, ROGDI, UQCR11, H2AZ1, MRPL57, TMEM14C, IFI44, TNFAIP8L2-SCNM1, MAF1, LSMEM2, CXCL8, G0S2, CCR3, SPANXB1, ZCCHC17, CFAP20DC, ZNRD2, ARL14EPL, SLC16A14, RPL28, RTKN2, LYPD3, PRDX5, DMAC1, CENPL,
MAPKAPK3, TSPO, RPL35, DYNLT1

Down-regulated or lower (1685):
COL27A1, SLK, EVC2, ITGB1, HSPA8, SRXN1, RAB11FIP3, LRIG3, PTPN21, HS1BP3, ATP1B3, DHX34, PCNX2, GLYR1, HNRNPA2B1, SPAG5, NOVA1, ZNF280B, EYA3, PLK1, WTAP, CCDC198, GPR75-ASB3, MAP4K4, SRC,
CWF19L1, ARHGEF10, HNRNPL, ASPH, MARF1, MCM3, HEPACAM, LMTK2, CHURC1-FNTB, FAM20C, OGA, DKC1, MATN2, ADNP, CDKN1B, FTSJ3, TEAD1, IFT140, DCP1A, PROSER3, ZNF236, ABCG2, CPVL, AKR1C3, UBL4A,
PDE3B, SLC46A3, ABHD4, SCRG1, EIF4B, RTL5, PCSK5, BTBD9, RBP4, LATS1, ATP6AP2, EARS2, GSR, PCDHB16, DDX3X, TAF1, TCHP, XPC, SOAT2, JAK1, DLX6, SLC7A1, TUBB2A, HOMER2, SAMD3,
CNOT2, SSH1, ZNF285, PDF, MLLT11, APH1B, NOMO1, SLU7, LMOD3, UGT1A1, GALNT1, FMNL1, ARHGAP21, PRKCA, RBM33, HERC2, NEDD9, NPAS3, WDR81, TANGO6, NALF2, ERCC4, ABCC3, RNF213, SNX27,
GLI1, CSF2RA, KAT6B, DMAC2L, UBTF, AGPS, DNAJC7, PYROXD1, PHF8, LETM1, CTNNB1, TBX18, GNG11, TXNL1, ETNK1, COL5A2, BLMH, LRRFIP1, VDAC2, ARHGAP19, SLC15A4, LINGO1, GRIK5, PFKFB3, DPAGT1,
KIF16B, PRPF6, NLRP2, GDI2, RNF122, SLC38A10, BCOR, GPATCH1, SHOX, GCNT3, RDX, RBM24, GTF2H2C, MAPRE2, EFL1, INSL4, ABCC4, SSRP1, GSPT1, MTUS1, KMT2B, OPRK1, RHOXF2, DCDC2, LRRC14,
WASHC5, RDH11, C2CD5, VPS35L, CNOT1, CHST6, SLC22A3, LGI1, CPEB4, SRGN, ATRX, LGSN, CD99L2, USP40, SPECC1, FXYD2, NEFL, HNRNPA3, HP1BP3, CERT1, SLC3A2, ANKRD18B, ADH6, TPM2, HSPH1,
MNX1, ABCB1, PDIA6, HEATR3, ALX4, SLC35G1, G3BP1, HGS, SOS1, ZC3HAV1, ABCC2, SMARCA2, P4HA2, NR0B1, SHCBP1, YY2, TAF3, GOLGA2, SLC4A5, PTGR1, RUNX3, POLR1B, PCSK9, RBBP7, SRCAP,
FLCN, RNASEL, SP100, CPSF6, PFAS, FAF2, DGKD, TGM2, APPL2, ERICH5, SLC12A2, LEO1, PDE7B, SNRNP70, TGFBI, SRSF4, PRRG3, C4BPA, DDX46, RUFY2, RIN2, RNF168, VPS41, TCF25, SEL1L,
SRRM1, STRN3, TCEAL9, SWAP70, ADAM17, CNNM2, LARP4, NNMT, DLG5, FAM124A, SLX4IP, FBXL20, NLRP4, GRID1, AP5B1, PLG, POLGARF, THRAP3, RBM26, EIF4G1, EIF3C, DNASE2, CALCOCO1, EIF4G3, ST8SIA1,
KCTD15, PRXL2A, USO1, PHF14, ROCK2, ACBD3, ABTB3, ARSA, WIPF3, USP24, NEIL1, TNRC18, PPM1F, BAG3, BRF1, TMLHE, PAX7, ABCC5, HOXC8, ANPEP, TYW1, SUPT6H, FSTL4, ANXA1, DHX57,
TM4SF4, HAVCR1, EFTUD2, NEO1, ITPR2, SLC26A2, DHX37, OSTM1, RNASE4, TRIM9, IWS1, PSAT1, HSD17B4, PLBD2, CYP24A1, GLIS3, WWC1, PLXDC1, DAG1, HOXA13, PAF1, RETSAT, HOXA1, CALU, RASGEF1B,
LASP1, CHD1L, HSPA5, CACNG5, HPS5, CLU, ZNF462, ARID1A, KBTBD7, ZNF260, YLPM1, NEUROD1, CHST10, CASP2, IL17RA, PSIP1, HLA-DQA1, SMARCC1, FAM234B, TUBB, PHACTR1, CYP1B1, HLCS, ALDH3A1, BTRC,
CACNA1D, BRWD1, GSPT2, AKAP12, HNRNPH1, LIN28B, CTBP2, C1QBP, BACE2, FADS2, AKR1C1, TRNP1, TSPAN14, WNK1, KLHL4, EWSR1, HOXA10, KPNA6, HTATIP2, TMEM181, USP14, SLC4A1, ANKIB1, PARVA, TNS1,
CCDC47, PALLD, SQLE, MCMBP, NOM1, SFMBT2, ZFR, PTCD3, KIF20A, PBX1, OAS3, SNX10, UBA2, PLCH1, SEC24A, DIP2C, GOPC, CARNMT1, RBM20, GTF2I, PJA1, HNRNPM, NFIA, HEXIM1, SUMF2,
MACROH2A2, B4GALT4, MYO15A, CDK13, COL6A3, PNISR, CPSF2, ZNFX1, DDIT4, ST8SIA4, PAPSS2, LYPD4, SLC7A2, PSMD7, LDLRAD3, ARHGAP35, RIPOR2, HNRNPU, UGGT1, ULBP3, EDN3, PTGR3, LPP, CELSR1, NRIP2,
GPRIN3, ZNF141, LILRA5, TCOF1, FKBP11, MSH3, NAT10, KANK2, GPC1, GGNBP2, FECH, SLC24A4, RPN2, ABHD2, INSR, GPM6B, CCT5, SCLY, ALDH1A1, EML5, NCBP3, FBXO11, CLDN1, PSG2, HECW1,
PSEN1, MICAL3, PDIA3, EXOC4, ERMP1, TULP4, TTLL6, STAG2, MUSK, ACTN4, ANP32A, HNRNPF, TNRC6B, FAM117B, LPAR3, PDK3, NAA16, CLVS1, PCDHB5, AKR1C2, TFCP2, DENND5B, MEGF8, AFDN, MAST4,
SNX24, DMTN, CAVIN2, GGCX, RIMKLB, WDR11, SLC1A4, GOT2, PIAS4, USP28, FAABTP, UBAP2, TUBB4A, CKAP5, WDR72, ADD2, PAPPA, STAT3, DDX24, CSTF3, CPLX2, RRP1B, ATAD3C, OR1I1, RPS6KA6,
PHF20, ANAPC1, PLXNA2, MLYCD, ANKRD52, IGF2R, MYC, POLR3A, ATXN7L1, DHX38, MYOCD, MOGAT3, ITPK1, CXCL5, CRTAP, NDUFS2, SOX17, NMT1, AMN, PTPN14, RNF216, LRIG1, RHOBTB1, PABPC4, CEP250,
SCN8A, FGFR1, MPHOSPH8, PIGO, GNPDA1, GSE1, CACNG4, GFPT1, RNF20, DNAAF5, PRPF38B, CREB3L2, AGPAT5, PNMA8C, SHANK2, EDARADD, IPO8, HSP90AB1, FOXC2, HSPA9, TBC1D7, ARHGEF28, ARHGEF11, NCOA4, ASXL2,
RECQL, PRAME, GOLM2, ADAMTS9, SFI1, CDIN1, TMEM98, UHRF1, KIF5B, FGF23, SLC25A37, PEX10, IARS1, PCDH9, AAK1, CNOT6L, MTHFD1, CCDC181, POM121, CYP3A5, INTS13, AP3M1, RAB12, LNX1, EVC,
CCDC77, TCF7L2, BMPR1A, UQCRFS1, NCOR1, ICA1, GABRA5, PHKA1, MIA3, GAL3ST1, SGPL1, FBXL18, INTS3, BEX3, TLN2, HTATSF1, OXSR1, TMEM178B, SLC25A45, TRMT1L, TASOR2, HGSNAT, MEMO1, SMARCA1, PNPLA2,
ANKRD11, BAZ1B, KIF23, IDE, TTLL10, EXT2, NUP160, DHX36, INTS2, NUP107, MTCL1, HNRNPUL1, IGF2BP1, CHD4, HADHB, PLOD3, CSNK2A2, FLVCR1, RCN1, FBLN1, GATA3, SAMD12, HCN3, RTN4IP1, DYRK4,
LDHD, PDE6A, SLC47A1, MTARC1, ZBTB38, SQSTM1, C3, ALG14, SYT6, SMAD2, RTN4RL2, HELLS, SAP130, ATF6, DDX23, SLC7A11, NPAS2, ADCY6, SMAD1, AKAP7, TIMM22, TUB, CEP55, MINK1, FAR1,
EIF2B5, IRGQ, TNRC6A, C2orf15, RAB3GAP1, NIPA1, TBR1, INCENP, LONRF2, RASGRP1, BNC2, KDM3B, SULT1A1, TBC1D24, MYOF, IGF2BP3, GALNT2, REC8, AGO1, HSPA2, SYAP1, SMARCD3, TBC1D5, IGFBP1, RNASET2,
COG5, GARS1, FOXP2, USP11, SLC16A4, AKR1B15, KDM5A, MAGT1, NSMCE3, CDH19, LRRK2, EIF2S3, CXCL14, SLC22A5, LRP6, ACLY, ARHGAP17, CORIN, SLCO1B3, PLEKHG2, MMP24OS, SOX6, RBM6, KPNA2, APBA2,
P3H3, BRSK2, IQGAP3, RRP12, TARS3, NRDC, KPNA4, TTL, ACO1, MORC4, MYO3B, NARS1, NFE2L1, HIF3A, GRIP2, ZMAT3, SCARB1, FHIP2A, VCL, FITM2, SLITRK5, SLC7A10, GNAQ, EFNA5, WASF2,
SUPT3H, PRCP, DCDC1, TMEM106B, TSNAX, ARHGAP44, HGD, CAND1, PTPRM, PSMD1, OS9, RUFY1, IGFBPL1, ZNF317, SPATS2, EP400, L1CAM, MYO18A, BCAS3, CLCN7, CSGALNACT1, B4GALT1, ERICH1, TRIM44, E2F8,
NUP35, PATJ, ZNF417, LRFN3, NFE2L2, KCNJ15, NOL6, CGREF1, AS3MT, TESC, EFNA2, KLF13, VCAN, HSP90AA1, SLC30A10, SIRPA, RBBP5, ZFYVE9, NIT2, ATF7IP, TRDMT1, MCM5, SYNM, ADAMTS4, CDK5RAP2,
GRAMD1B, CECR2, SHISA2, GCLC, SLTM, DIO2, RBM12, SRSF6, ERC1, LIMS1, C1orf115, HNRNPUL2, KRTAP5-4, YME1L1, FBXO7, KIAA0586, MICU1, INTS6, MKLN1, PDIA4, GLG1, HOXB7, PTPRG, XXYLT1, HSP90B1,
RALGAPB, APBB1IP, BMPR1B, SMC1A, GTSE1, IRS2, MAP7, SLC6A6, SART3, TSPAN33, DIP2A, AP3B1, FOXD2, EIF5B, TP53, DCTN1, B3GALNT2, PIGX, MTARC2, CLASP2, ANKHD1, VAX1, GFOD1, C1S, HNRNPR,
SPNS2, TRIM5, VCP, GREM1, MSX2, CAPRIN1, DDB2, BEND7, DICER1, AXIN2, MTA2, CLSPN, ANXA6, PRKCQ, PCDH17, SCML2, EI24, FASTKD5, SEC63, COLGALT1, CD38, UPF2, HOOK3, CDC42BPA, DAND5,
FAM184B, CKAP4, CTIF, USP9X, NOP2, CHAF1A, NFIB, YIPF2, HNRNPH2, BRD7, EPM2AIP1, CASTOR2, CRB1, PIGN, FSTL1, COIL, MBD4, NUAK2, DNMT3A, EIF3B, XRN2, ANO6, TGOLN2, ASRGL1, IPO7,
PSMD2, HARS1, VPS33A, DSTYK, DDIT3, DIS3L2, EPB41L1, USP42, KYNU, MYADM, TACC2, ACIN1, PARD6B, PAFAH1B1, DDX42, NAT8, HDGFL2, GSTO2, PGAP4, TSR1, GCDH, CTSL, NCEH1, CCN5, GNS,
SLITRK4, IGFBP4, TGFBR2, PELP1, ZBTB24, IMMP2L, NR3C1, SYCP2L, TAOK1, CPPED1, HOXB3, GON4L, TRIM56, RAVER2, KBTBD6, RREB1, STIP1, PROCR, CPSF3, AMFR, RRBP1, PERP, IMMT, MATR3, PDLIM5,
TM4SF18, QSER1, XRCC5, MCM10, TRIP12, SLC4A4, ATP2B1, NLN, ZNF609, PITRM1, COG7, AKR1B10, KDM4B, HDAC4, PDE10A, ATG2B, KCNC4, ZNF557, TKT, DALRD3, STK39, SKIDA1, IGF1R, STIM1, MRPS27,
CACHD1, ARID5B, KBTBD11, DEGS2, HOXA5, BAMBI, GLS2, PCDHGA10, CALR, NPEPPS, EPRS1, PTGIR, SASH1, RBM3, POU2F1, GJA1, DNM1, SCO1, ABCC1, ANKFY1, GTF3C3, FGB, KAT7, PPP1R15B, RFX7,
PARN, CARD8, AARS1, PAXIP1, TYSND1, SEC23IP, LMNB1, SLC16A1, ZNF426, DNAJA1, SCYL3, NOP58, HTRA1, AKAP13, COL4A1, KLHDC7A, METTL16, RBM25, PLAA, RBM14-RBM4, SVEP1, GDPGP1, NOCT, EZR, NASP,
NEK9, ANO5, LCMT2, ZNF579, RBM43, TRAPPC9, STK4, KIFBP, SMOC1, NTS, OR1A1, DARS2, GMPS, LRP3, BCL6, PLEKHH2, ASNS, DDX27, UGT2B11, NRG2, SMAD6, WASHC2A, HOXC9, CLDN2, MRM3,
CA14, SCIN, DIAPH2, GTF2F1, RSKR, RNF24, ZBTB8A, PEPD, COX15, RIC3, CEP43, EML1, TTF2, SCARA3, TMEM33, SLC25A12, NABP1, RHPN2, SP9, OPHN1, CDC42SE1, FRA10AC1, SIPA1L2, TMBIM4, PDE3A,
RNF7, PCM1, DIS3L, SLC1A5, PSPN, PCDHGA8, KLHL7, TSPYL1, ARHGAP26, SMIM44, PTPRK, APOOL, IREB2, HNF1A, MRNIP, ZNF281, CYFIP2, SLC33A1, CNTNAP3C, LDHA, ST6GAL2, PDE12, PBXIP1, TNKS2, SLC6A2,
CD44, PDE1C, GRK3, PRP4K, LRRC69, CCDC190, DNAJC22, COCH, SLC44A1, KIN, SFTPA2, PM20D2, SMG6, LCOR, FUBP1, LARP1, NCOA3, DYNC1I2, CCDC170, GTPBP4, AXL, ADA, ALG9, NCALD, CCDC34,
CDKL1, LBR, TTC39B, CYP4F11, SLC25A13, MCM6, CDC42BPB, UCHL1, ATP6V1C2, TMEM37, ID2, C5, PDZD8, WDR7, NEK2, CTCF, SUSD2, HJURP, LDHB, SLC29A4, SYNCRIP, ARID4B, ARSL, SLC35B4, PGM3,
F2R, PRC1, CYBB, AHSA1, AIFM2, LGR4, TPX2, ELP4, RTN4, ZPR1, CNNM1, CACNA1A, SFRP4, DAAM1, FRMD3, BABAM2, CA12, PARP1, POLR1A, MLH1, SLC4A1AP, STAT1, SHH, BAZ2A, RNPEP,
AFG2A, PCNT, IFT81, COPG2, SLC15A1, DNMT1, OTUD1, SPAG9, PARVB, MARS1, ADAM10, MTG1, CHD3, LRP8, FAM171B, ATIC, POU3F3, GATD1, TXNRD1, ALDH3A2, GEMIN5, BICC1, CEP89, SPATA17, TRIM13,
DZIP1, ILF3, HEATR1, KIAA1549L, CARMIL1, SETD6, ZNF629, DDX17, ARIH1, ACAA2, SLC2A3, SLC25A48, HABP2, PPM1N, IGFBP3, APAF1, SLC7A8, PAQR7, SLC28A2, SHTN1, MGLL, PLOD1, ZEB1, DEGS1, LENG9,
MGAT5, NSD1, SP8, EIF3A, ACTR2, USP7, MIDEAS, IKBIP, ALPK2, ATXN10, GATAD1, TLN1, FNBP4, SMOX, NQO1, TUBGCP5, PXMP2, ATRN, CHRNE, ZBED3, LTBP1, THSD4, NRP1, PFKP, CUX1,
ITPR3, RNF111, MOCS1, RSPO3, SRGAP2B, DPPA4, MPG, SEZ6L2, ACOX3, ZNF711, PARD3B, PHKB, HSPA12A, SF3A1, TMEM47, DIP2B, LONP2, SIMC1, NONO, CANX, STAM, SPTLC2, DOCK1, DBNL, SIPA1L3,
ZNF618, PEBP1, RBBP4, ELP2, ALDH16A1, DHRS3, MYRF, HOXA3, EXOC6B, DHX9, KIF1B, TARS1, HADHA, SLC39A14, LACTB, GPHN, HAUS6, GARRE1, IPO9, TWNK, ZMPSTE24, ADGRG6, PHGDH, ALCAM, ASB4,
SAFB, HACD2, ALX1, COL4A3, TESPA1, EHD2, RBM39, ADRB1, AREG, RARS1, NPY5R, FOXL2, SLC19A3, MKI67, AP3D1, KCNN4, DPYSL2, BMS1, RNASE3, PIEZO2, NCOA1, GGACT, TTC28, CALD1, EPB41L2,
BLOC1S3, APOBEC3D, PTGES2, SMU1, NRCAM, MTPAP, PRKAR2A, GTF3C1, CRPPA, VGLL3, MSR1, ABCF1, NTNG2, GABRB3, SLC27A2, ZCCHC2, TM9SF4, RNF152, PHKA2, TBL1X, SPART, PLCE1, ZZEF1, ARID1B, ELOVL2,
LAS1L, PDGFRL, LPIN1, UNC13B, HOXB9, EP300, LMAN1, RAB3D, CRK, B4GALNT1, MTOR, CNTN1, FBXO21, TSLIG3A, AURKA, FGA, RAET1G, RBM19, GPATCH8, NOMO3, BDKRB2, KIAA0408, MAGED4, SEPTIN10, BLVRA,
DDX51, AQP6, SFPQ, WIPF2, SPPL2A, NUMBL, TMOD3, HSPA1B, STT3B, SLC36A2, IGSF3, HOXC4, SDHA, SMARCA5, EMP2, ANXA4, RPTOR, METTL15, TAFA5, CD300E, PDCD6IP, OSBPL11, DDB1, SEC24C, MAVS,
SLC39A5, SPX, PCGF5, BAIAP2L2, PPM1L, TCAF1, USP47, THSD7A, PHLDB2, CDC6, CMBL, DGKG, MRPS25, PCYOX1, TRIM38, PCDHAC2, INPP5F, OXA1L, CHD7, B3GAT2, CCT6A, ZBTB20, FLRT2, SLC38A7, ENAH,
PALS2, DAPK1, ATP2A2, MAP4, KIF18B, PIGB, MAP1B, MYO9B, SOX11, DR1, OR2C3, ATP6V1B2, SLC17A3, MSRB3, PCSK6, ARHGEF40, ITFG1, CLMN, LGALS12, GNL3L, SLC5A6, DDX52, DPY19L1, PTGFRN, YARS1,
MSN, NAA15, ALDH1B1, NAP1L1, HMOX1, PPP4R3A, ADGRL2, LPAR4, SH3BP5, NFILZ, ZXDB, CALCOCO2, RLIM, APOH, WASHC2C, AEBP2, PER2, KCNJ3, TFCP2L1, DNAJC5, ARHGAP12, STK32B, CTR9, ZC3H4, SLC17A8,
ZNF302, MSH6, FAM107A, SLC10A4, TRIM6-TRIM34, CMIP, XPOT, OLFML3, GDAP2, KPNA3, RASA3, CEMIP2, ZNF652, SEC23A, TM9SF3, MBTPS2, KIF13A, JAKMIP3, KIAA0319, ZNHIT6, KHDRBS1, ARHGEF12, GEMIN4, KPNA1, HOXB8,
GFPT2, NAALADL2, PDE4D, TULP3, FAM171A1, RELL1, TNFRSF25, COPB1, COL4A2, TCTN3, KCTD3, EMILIN3, NOLC1, DELE1, ABCA3, FAF1, PPRC1, PPP2R3B, ERN2, ACVR2B, SON, PPFIBP2, SLC7A5, TMPRSS4, LIN7A,
LIMD1, BCO1, PSME4, ANXA7, KRT81, ZFHX3, CENPI, HHIPL2, EXOC6, HSPD1, MICU3, TRIML2, HDLBP, DHFR2, PDE4B, FKBP4, SEL1L3, GCLM, FNDC3B, EPAS1, RSRC1, UBQLN2, CAMK2G, LMF1, PPP3CA,
LPIN3, RNF149, GLI2, SLC46A1, LMO3, KIF11, RAB3IL1, SGK3, USP34, NUP98, AQR, GPC6, ACOT9, TOP2B, EXOSC10, DAW1, WRN, DYNC2I1, LRPPRC, SSTR2, PLD3, MPEG1, NT5DC3, POTEF, CORO1C,
C10orf90, ITGB5, SULF2, KPNB1, UQCRC2, LRRC37A3, ATN1, MYO1E, RABL6, PCDHB11, ACADSB, ITIH2, PRNP, ALDH7A1, CWC25, LHX8, FAT1, FCN1, HKDC1, THADA, TCF12, TDRD1, RBL1, POLR1G, NKX3-1,
NME7, GPRIN2, TCERG1, LLGL1, PPP2R2C, DTL, SNTB2, AP2A2, WBP11, PARD3, SCAF8, CELF1, MARVELD2, BPNT1, LAMB1, HFE, GIGYF2, CLK3, CCDC191, ATP6V1A, ANO10, TACC1, URI1, CA2, APP,
SNPH, PON2, DDX56, UGDH, CRIM1, ADAM23, CLPB, TNPO1, CELF5, CDK12, DDX11, SYNPO, CXXC1, IFT54, CHID1, FBXO17, PPM1K, LUC7L2, PLEKHA3, KIF4A, GPAM, AIFM1, CARS1, MCM4, UPK1B,
SPAST, NEUROD2, NHLRC2, LRRC7, PAQR5, SH2D4A, NAP1L2, NADSYN1, FAM81A, CAVIN1, MINPP1, LOC102724428, EPDR1, TBX3, VSIR, GRIN2A, NUCB2, VIM, GJD2, FARSB, ZC3H7A, DSEL, DHX29, SOBP, PHRF1,
SYNRG, DDX1, MAT2A, UGT1A10, PIR, PTPN11, KIF14, PHYH, DOCK5, THBD, PRKD2, FGFBP3, UEVLD, NXPE3, HDGFL3, QTGAL, MTR, ETV6, SLC6A17, STC1, RRAGD, SAFB2, PDHA1, KIF3A, ABCF2,
BRD4, INF2, DSC3, RAPGEF4, HYCC2, TNPO3, DENND4C, VLDLR, HNRNPK, GRB14, RBM28, TAF15, TIMELESS, PWP1, MTCL2, SEPTIN5, MAFF, QPCT, SLC9A2, KIAA0825, CCAR1, ARFRP1, NAP1L4, PYCR3, RC3H1,
DNAJC1, ABCD3, PIK3CB, CYFIP1, OAF, NCAPD2, INA, ANO4, FZD8, C12orf75

Study: GSE119978, GSE180930
